SOD1
Homo sapiens, Harmonizome dataset LINCS L1000 CMAP CRISPR Knockout Consensus Signatures

superoxide dismutase 1, soluble. The protein encoded by this gene binds copper and zinc ions and is one of two isozymes responsible for destroying free superoxide radicals in the body. The encoded isozyme is a soluble cytoplasmic protein, acting as a homodimer to convert naturally-occuring but harmful superoxide radicals to molecular oxygen and hydrogen peroxide. The other isozyme is a mitochondrial protein. Mutations in this gene have been implicated as causes of familial amyotrophic lateral sclerosis. Rare transcript variants have been reported for this gene. [provided by RefSeq, Jul 2008] (NCBI Entrez Gene Database, 6647)

Link: https://ncbi.nlm.nih.gov/gene/6647
Set type: gene perturbation
Association: gene-gene associations by differential expression of gene A following perturbation of gene B
Measurement: gene expression by L1000 assay

Increased expression (250):
XIC, TFPI2, CA2, BAG3, S100P, ODC1, SCGB1D2, HMOX1, STK10, KRT7, HSPH1, ARID4A, GOLGA8A, EIF5A, SCGB2A2, NNMT, ASNS, ISG20, MFAP2, FGG, HSPA6, RGS4, PON2, EPCAM, PLAAT4,
PIN1, FGB, ADI1, MDK, SCG5, SPEN, SPOCK2, SCGB2A1, ABCC4, IL6, STEAP1, CYBA, KCNJ16, TLE4, IFRD1, HES1, TPD52L1, HGD, TRIP6, GALNT7, MT1M, PTP4A1, CXCL2, ACD, MMP11,
ARID4B, PAWR, FKBP11, CDK2AP2, ATP6V0B, GNLY, HMGCS2, CASP2, ID1, LAMP5, FXYD3, CPB1, SLC38A1, PPFIA1, NKX3-1, TUBA4A, POMZP3, CKS2, HSPE1, PRAME, CIAPIN1, TM4SF1, SERPINA1, CTSZ, GPX1,
TMEM243, VCAN, PENK, TMEM14A, CLDN1, PLEKHB1, AKR1C2, POLDIP2, PEG3, ZBTB35, PMEPA1, SGCE, GLRX, RGCC, SQOR, MAPKAPK5, CSGALNACT1, THBS2, PDZK1IP1, PDLIM4, PAEP, DNAJB2, CRIP1, MOB4, SLC30A1,
DUSP3, KRT17, CCL20, PGGHG, ZC3H12A, MYO1B, MT1F, POSTN, RB1, TLK2, SPOCK1, TMEM41B, LUM, FGA, ADAM12, INHBA, ETNK1, MGMT, GOLT1B, LEF1, BACH2, SPP1, GSTP1, CYP24A1, ITPKB,
MLF1, UPP1, AKR1C1, TESC, NXT1, MMP7, PTPRK, TAC1, GOLM1, CFB, TKTL1, EIF2AK3, MRPS30, KRT19, PPBP, SDS, ALG8, RND1, SLPI, KCNE4, MBOAT7, TGIF1, SLC25A13, AQP3, HOMER1,
NOSIP, WIF1, BCAS1, SARAF, SOHLH2, AKR1C3, ID3, MYRF, FAM162A, ITM2C, MRPL18, ADCY7, RAB21, CD79A, TXNDC9, PPM1H, ITGB6, BSCL2, OCRL, AGT, TMEM134, SERPINA3, CARS2, FZD10, P2RX5,
ALCAM, TSPAN13, NEFM, COXFA4, PDPN, ATP5MJ, DCTPP1, POLE2, ZFC3H1, BCAS4, CYFIP2, TOM1L1, CEMIP, POLR2G, COX5B, SNCA, GCH1, KDM7A, STMN2, PDCD10, ZHX2, MZT2A, ZNHIT1, ARAP2, PLXNC1,
PPIH, GNG11, COMMD3, EMC7, HTRA1, TBL1XR1, ANKRD10, ARNT2, NSF, NDUFB5, FGFR2, TYMP, FOXE1, VPS37B, ITGB3, CTTN, IGF1R, FKBP4, TMEM70, FASTKD1, ASRGL1, TXNDC15, MLLT11, BMAL1, POLG2,
CACNA2D2, ARFIP2, ABHD4, HLA-DMB, PLK1, TCIM, REEP5, RNF103, MRC2, LRRN3, SEPTIN8, TIMM10, TFRC, EZR, WIPF1, TAF10, CPT1A, GJA1, PAK1, PTPRE, CRISPLD2, ZDHHC17, ENTPD6, EVI2A, HLA-DMA

Decreased expression (249):
RPS4Y1, BAMBI, EIF1AY, RNASE1, KDM5D, OLFM4, CD99, ADH1B, PROM1, CFD, MYH11, S100A9, CCL18, DAAM1, MATN2, MS4A4A, CRYBG1, PLN, DDX3Y, CRK, TYRP1, TGFBR3, FAM13A, S100A8, G0S2,
HACD3, MTF2, PAPSS2, PTGER4, HNMT, PFKL, TLR4, MCOLN1, F13A1, PITX3, GLUL, ABHD6, CTNNAL1, MMP9, SAP30, FAR2, APOD, INSM1, CHRDL1, PALLD, ITSN1, KCTD12, DHRS2, ACSL1, SLC5A6,
MYB, CDKN2C, SERPINF1, SLC27A2, PODXL, CYP26B1, LCP1, TIMP3, C7, TUBA1A, ZEB2, SELENOP, CDKN1B, CSDE1, ASPH, PLTP, PNMA8A, UBE2G2, CD209, TLCD3A, RAD23B, P4HB, PPP1R3C, TACC1, NRN1,
ASCL1, PPL, ADIPOQ, PMM2, TFPI, BMP4, CCNF, DPYD, FZD4, HMG20B, NELL1, LOXL1, CAV2, NR2F2, FXYD6, MYLK, RARRES1, PRELP, SYNE2, NOTCH1, MGP, OBSL1, NFE2L3, AZU1, LYZ,
NR2F1, CYP1A1, PRKAR2B, CCL13, ELANE, ALOX15B, ARMCX1, PLVAP, CYB5A, WLS, C5AR1, EPAS1, SPRED2, IDH1, AOC3, IGFBP2, EMP2, CREG1, NIBAN1, FLNA, REG1B, KANK2, DPAGT1, MARCKSL1, CPM,
ENPP2, CAV1, PMEL, PCOLCE2, EPB41L4B, SLC75A1, OLFM1, ANXA3, CAPZB, MACROH2A1, CDC42BPA, SEPTIN11, LYVE1, SDC4, SRPX, HPGD, FILIP1L, LTBP1, STEAP3, TNC, CMAHP, CITED2, HMGB1, RRAGD, CLEC3B,
GBE1, CDA, DAB2, ARHGAP29, CSRP3, DPYSL3, CR2, DMXL2, HILPDA, GSTA4, ME3, CLGN, IGFBP5, MME, NSDHL, RNASE2, RGL1, YBX1, DMD, H1-2, GIPC2, OLFML2A, SNCAIP, NUCKS1, RSL1D1,
CA9, COLEC12, H2BC5, PLA2G2A, RBPJ, GNS, MS4A3, PLIN1, FBP1, CES1, C14orf132, NCF2, SLC25A6, XAF1, MSRA, MARCO, PRKD3, TBXA2R, TBC1D8, SPRY2, PRTN3, FGFR1, GYG2, PDK3, APPL1,
BHLHE41, TNS2, TSPAN4, FABP7, COX7A1, CD14, PMP22, CALML3, RMND1, CETN2, ACAD8, LHFPL6, CAMK2N1, THOC2, RELB, TENT5A, ZW10, HS2ST1, MNDA, PALMD, SDHD, MNAT1, F8, GPX3, PFN1,
TMEM100, USP9Y, RHOBTB3, CYBB, TPPP3, SCPEP1, F2R, TBC1D16, NES, FSCN1, PTTG1IP, ST18, TMEM164, U2AF1, AREG, TSC2, BCL2A1, ANXA6, TJP2, VANGL1, MEIS2, REG1A, CCDC170, MS4A6A
